Organism: Homo sapiens
Source: Enrichr library Diabetes Perturbations GEO 2022
Set type: genes differentially expressed in disease samples or models against controls
Resource: https://appyters.maayanlab.cloud/#/Gene_Expression_T2D_Signatures

Up-regulated or higher (197):
HESX1, ABHD12B, TRIP6, IBA57, SH2D4A, TBX19, AFAP1L1, TBC1D12, GBP6, CCNJL, CD40, SHH, DNAJB13, NFE2L3, GSAP, MCM10, RBAK, ALG8, RSPH14, SOCS1, PIWIL4, TMEM52, IL15, SPACA9, F2RL2,
LYSMD3, MROH7, ARHGAP15, RAPGEF5, SPATA17, ADRA1B, TTR, EEPD1, ISG20L2, ANO4, TSPAN11, CLIP2, THG1L, CLDN19, BTBD16, NCKAP5L, MYO19, DOCK11, ERCC4, COL4A6, OPN1SW, PLET1, DVL3, GXYLT2, GLA,
SLC16A7, P3H2, DCHS2, HS3ST2, PTGER2, GUCA1A, AASDH, F2R, PLA2G4B, EBF4, CMTM8, IL17F, BST1, C1RL, SEMA3E, DNAH6, NPPA, DAZL, PDGFB, CXCR5, PLEKHM1, MPP4, NAGPA, GCK, GDF15,
NHLRC2, DUSP10, TMEM255B, SLC41A2, LYPD2, PCDHA12, AHRR, ALOX5, SPAG5, UCMA, EXOSC6, APOA2, CST7, DISP1, CD27, HYKK, ATP2C2, LAT, LRRC34, DOCK5, SIAH3, RAB37, TMEM125, AK8, CAPN6,
RHBDF1, HEBP1, ALS2CL, PTPN3, HRH2, GHSR, PCED1B, SLC9D1, HPS5, SHB, FSBP, NR0B1, NEK5, BCDIN3D, GNB3, FZD8, NEURL2, PLCB3, XPO5, BCO2, ATP6V1C2, KRI1, ADAMTS17, RECK, LIPT1,
PLSCR1, PTGER1, PRR15L, STK24, HAS2, GBP5, OPRM1, CSMD1, SLC28A3, SLC52A2, TESK1, SLC35F2, ADORA3, CDHR2, TAS1R1, CXCR4, TMEM132C, ANKRD42, LRRC36, CACNG7, PLEKHN1, DNALI1, PPAT, SYN3, SMAD9,
LEFTY1, HSBP1L1, POU1F1, PLS1, TBKBP1, PROSER1, AURKA, OTUB2, ZBTB26, URB1, NBL1, RAD51, BICC1, PTGDR, TGFB1, COXFA4L2, DNASE1L2, PFKFB2, CCBE1, IGFLR1, BCL2L12, PRSS12, SMIM22, TIMP1, STARD8,
PDLIM3, HAUS3, CYP2S1, SLC12A8, RIPK1, MOGAT1, SLC12A7, TUBB6, ENG, HPS6, LRP4, EDA, ADAMTS6, PTH2R, RGS22, NUP160, ZBTB3, CLEC7A, LIPG, DMGDH, SERPINE1, DHRS11

Set: GSE146543 GlucoseExcitedNeurons Mm Neurons
Study: GSE146543
